Organism: Homo sapiens
Source: Enrichr library LINCS L1000 Chem Pert
Set type: genes differentially expressed after treatment with a drug or compound
Resource: https://clue.io/

Up-regulated or higher (141):
NASP GMNN CDC14B P2RY13 CTSL TBC1D1 REEP4 COPS7B IL12A MARS1 RNF19B CXCR5 BTF3P11 ITGB1BP1 PHKA1 KIF22 CLIP1 MMP11 ELOVL6 IMPG1 ARHGEF12 MPZL1 TGM1 HLA-DRA BNIP3
ETF1 INPP5B CPD CTNNAL1 POU4F3 RENBP OR10J1 POU4F2 OSBPL7 ITGA2B YIF1B LRP3 ANKRA2 KAT7 PRDM2 TRAPPC6A RPA1 MTCL1 BRD3OS KHDRBS3 ACD IL6ST DTNB EI24 PLXNB2
KATNA1 NTRK2 TM9SF1 TGM2 ZFAND5 MOG TAPBPL XK HUNK IPO7 CYP2E1 PRPF4 APMAP RPL28 ZNHIT6 YRDC TJAP1 MSX1 FASTKD5 CHPF2 ADCY9 KRT5 NR0B2 PPP3R1 PGAM1
ENPP1 PCBD1 NRG1 PCSK2 NR4A2 CXCR4 LPAR2 PPIA PTPN13 ZNHIT3 AOX1 UBR7 ZNF79 HACL2 PSMF1 USP15 ETS1 HMGA2 TADA3 PAX4 NR0B1 IGHMBP2 WSB1 PTMA PRR14
PCNA RFC5 KLHL9 MAB21L1 RREB1 RPAIN NPM1 RBKS HTR3A LIMCH1 TAX1BP1 PKLR HUS1 WWOX TOMM34 CEP76 ATP1B1 NPEPL1 PLCE1 NRXN2 SNX11 ZNF783 KAT8 WASHC3 SYNRG
CCHCR1 PPIC KCNMA1 TXNRD1 KDM4A ACTL7A NEMP1 PAH IFNAR1 KCND3 TBX10 ZNHIT2 LMX1B YME1L1 MLEC INO80B

Down-regulated or lower (58):
- ADM (adrenomedullin)
- ACSBG1 (acyl-CoA synthetase bubblegum family member 1)
- CPS1 (carbamoyl-phosphate synthase 1)
- AKR1C1 (aldo-keto reductase family 1 member C1)
- ERG (ETS transcription factor ERG)
- ARHGAP25 (Rho GTPase activating protein 25)
- ZNF79 (zinc finger protein 79)
- PTGDR2 (prostaglandin D2 receptor 2)
- FMO2 (flavin containing dimethylaniline monoxygenase 2)
- CPS1-IT1 (CPS1 intronic transcript 1)
- MICALL1 (MICAL like 1)
- DLK2 (delta like non-canonical Notch ligand 2)
- TNFRSF4 (TNF receptor superfamily member 4)
- BOP1 (BOP1 ribosomal biogenesis factor)
- CENPM (centromere protein M)
- C11orf71 (chromosome 11 open reading frame 71)
- NTRK2 (neurotrophic receptor tyrosine kinase 2)
- EHMT1 (euchromatic histone lysine methyltransferase 1)
- CD6 (CD6 molecule)
- GYS1 (glycogen synthase 1)
- E2F4 (E2F transcription factor 4)
- C1orf159 (chromosome 1 open reading frame 159)
- ATP4A (ATPase H+/K+ transporting subunit alpha)
- ZNF287 (zinc finger protein 287)
- NMT1 (N-myristoyltransferase 1)
- CEP135 (centrosomal protein 135)
- DEPDC5 (DEP domain containing 5, GATOR1 subcomplex subunit)
- CCNF (cyclin F)
- CSNK2A1 (casein kinase 2 alpha 1)
- ARF1 (ARF GTPase 1)
- BBX (BBX high mobility group box domain containing)
- DR1 (down-regulator of transcription 1)
- FGFR2 (fibroblast growth factor receptor 2)
- NXT1 (nuclear transport factor 2 like export factor 1)
- DNAL4 (dynein axonemal light chain 4)
- TSPOAP1 (TSPO associated protein 1)
- C6orf62 (chromosome 6 open reading frame 62)
- EHD1 (EH domain containing 1)
- BICD2 (BICD cargo adaptor 2)
- CREBBP (CREB binding lysine acetyltransferase)
- ARTN (artemin)
- ATPAF2 (ATP synthase mitochondrial F1 complex assembly factor 2)
- ADCY2 (adenylate cyclase 2)
- CSPG4 (chondroitin sulfate proteoglycan 4)
- DEPDC1 (DEP domain containing 1)
- GULP1 (GULP PTB domain containing engulfment adaptor 1)
- AGAP2 (ArfGAP with GTPase domain, ankyrin repeat and PH domain 2)
- EPB41L2 (erythrocyte membrane protein band 4.1 like 2)
- BABAM2 (BRISC and BRCA1 A complex member 2)
- EIF1AX (eukaryotic translation initiation factor 1A X-linked)
- CCL5 (C-C motif chemokine ligand 5)
- LYRM1 (LYR motif containing 1)
- CLDN7 (claudin 7)
- CSH1 (chorionic somatomammotropin hormone 1)
- SPX (spexin hormone)
- HLF (HLF transcription factor, PAR bZIP family member)
- CEP83 (centrosomal protein 83)
- REX1BD (required for excision 1-B domain containing)

Set: CPC002 HA1E 24H-formoterol hemifumarate-10.0
